Organism: Homo sapiens
Source: Harmonizome dataset Tahoe Therapeutics Tahoe 100M Perturbation Atlas
Set type: drug perturbation
Association: gene-drug perturbation associations by differential expression of gene following drug perturbation
Measurement: gene expression by RNA-seq

Increased expression (100):
SCD, HSP90AB1, NAP1L1, PTMA, SERPINB2, VIM, TPI1, PDE4D, ROBO2, ASPH, ALDH1A1, NPM1, MYL12B, MACF1, HNRNPA2B1, HSP90B1, IPO7, ERO1A, MMP12, ITGB1, TMEM41B, ERRFI1, NLGN1, TPT1, CALR,
RRM2, ACTG1, TMSB10, AKAP12, HSPD1, HSP90AA1, PITPNC1, IFIH1, CUBN, MTAP, ENO1, HMGA2, AHNAK, MYL12A, LRRTM4, DCBLD2, TBC1D5, NHSL1, LMO7, ANXA1, GCG, WWOX, EHBP1, CANX, HSPA8,
HSPA5, STARD4, SPATS2, SET, PRKDC, PGK1, RPS8, KDM3A, TAS2R14, IMMP2L, TPM3, ERC1, MYH9, HNRNPU, TRIO, RPS27A, LDHA, NUCKS1, FGFR1, CTNND1, RPS3, YAP1, PSMD2, AGAP1, DNAJC5,
DSPP, NEBL, EIF4A2, ZNF217, EIF4A1, CHD4, DYNC1H1, PDE4B, TPM4, SYNCRIP, HNRNPH1, SKP1, LRMDA, PTGES3, VCL, KLF6, EZR, XPO1, PRDX1, PCDH7, CPNE1, SLC38A1, ASAP1, XPOT, CALM2

Decreased expression (100):
GAPDH, PHLDA1, CCN2, SLC38A2, AREG, CCNL1, PCBP2, POTEF, TEAD1, PFN1, ATP5F1B, SLC2A3, BIRC3, YBX1, EGR1, TSC22D2, SLC7A11, ZBTB20, PCM1, UAP1, POLR2A, TXNRD1, SEMA3C, FTH1, AKAP9,
MEMO1, EEF1G, ADAM17, NCEH1, RICTOR, ZSWIM6, KPNA4, ARL5B, RAB7A, ECT2, COPA, CENPF, REV3L, RB1CC1, PTMS, WASF2, AP3S1, WNK1, LRRC58, ZCCHC7, RAB3GAP1, HLA-A, FXR1, ZNF207, ATN1,
SREK1, NCAPD2, RPL28, CELF2, CNOT1, RPS6, UBA6, LRP6, ANKUB1, FOXM1, PHC3, RALGAPB, ASH1L, PTEN, ETNK1, HMGA1, ADAM9, EDN1, MON2, PPDPF, ANKRD17, DDB2, KLHL24, TGM2, GARS1,
QKI, PUM2, RAP1B, KMT2D, RBMS2, MEF2D, RC3H1, DHX29, MKLN1, SDHA, AFTPH, TAF3, HIVEP2, NEGR1, PSME4, SCLT1, ATF7, FER, STRN3, SMC4, NABP1, RAB22A, UBA1, TAX1BP1, ELP4

Set: Darinaparsin_A-427
Darinaparsin perturbation in A-427 cell line (Tahoe Therapeutics)
